Organism: Mus musculus (genes given as human orthologs)
Source: ChEA3 benchmark signatures
Content: genes that go down after a single transcription factor is knocked out, knocked down or overexpressed (GEO study)

Genes (213):
ACP5, ARF1, ARHGDIB, ARL6IP1, ARL6IP5, ARPC2, ATP5MC3, ATP5PD, ATP6V0E1, ATP6V1D, BTG2, BUD31, CALM2, CAPZB, CCNL1, CCS, CCT5, CD2, CD3D, CD48, CD52, CD53, CD9, CDC42, CDK2AP2,
CHCHD2, CHMP4B, CLK1, CMAS, CNP, COX14, COX4I1, COX6A1, COX6B1, COX7A2L, CRBN, CRIPT, CRLF2, CRLF3, CSNK2B, CTCF, CYTIP, DAD1, DAP, DNAJC15, DNAJC8, DYNLRB1, EEF1A1, EEF1G, EIF3E,
EIF3H, EIF3K, EIF4A1, EMB, EMG1, ERH, FAU, FNTA, FXYD5, GAS5, GIMAP3P, GIMAP4, GIMAP6, GLOD4, GLTP, GMFG, GPR171, GPR18, GPX4, GRAMD2B, H3-3B, HAX1, HIGD2A, HNRNPC, HNRNPDL,
HSP90AB1, HSPE1, ICAM2, IDH3G, ITM2A, ITM2B, KCNN4, KXD1, LAPTM4A, LDHA, LTB, MAGOH, MALAT1, MAN2C1, MORF4L2, MRPL24, MRPS18C, MYL6, NACA, NDUFA1, NDUFA13, NDUFA3, NDUFA8, NDUFB11, NEAT1,
NEURL3, NGDN, NME2, NOP10, NPC2, NPM1, NSA2, PAIP2, PCNA, PDIA3, PFDN5, PFDN6, PLCXD2, PPIA, PPIB, PPP1CA, PPP1CC, PRDX3, PSENEN, PSMA2, PSMA3, PSMA4, PSMB4, PSMD4, PSMD8,
PTMA, PTTG1, RABAC1, RABGGTB, RACK1, RAMAC, RANBP1, RAP1B, RBBP4, RBBP7, RELL1, RGS2, RNF125, RNF167, RP9, RPL10, RPL12, RPL15, RPL18, RPL18A, RPL19, RPL22L1, RPL23, RPL26, RPL28,
RPL3, RPL36A, RPL36AL, RPL38, RPL41, RPL6, RPL7A, RPL8, RPL9, RPLP0, RPLP1, RPS11, RPS14, RPS15, RPS19, RPS2, RPS25, RPS26, RPS5, S100A13, SDHB, SEC11A, SELENOK, SELENOP, SELL,
SERP1, SFT2D1, SIRT7, SLC25A5, SMC4, SMPDL3A, SNRPE, SNRPG, SPCS2, SRGN, SRP19, SRP9, SRRM2, SRSF5, STAT4, SUB1, SUN2, SYF2, TBCA, TEC, TECPR1, TES, TIMM13, TMA7, TMEM50A,
TMEM71, TPT1, TRMT112, TSPAN13, TSPO, TUBA1B, TXK, UQCRB, UQCRFS1, UQCRH, VPS28, YWHAH, ZFAND6

Experiment: STAT3 KO MOUSE GSE38375 CREEDSID GENE 2479 DOWN
